Organism: Homo sapiens
Source: Enrichr library LINCS L1000 Chem Pert
Set type: genes differentially expressed after treatment with a drug or compound
Resource: https://clue.io/

Up-regulated or higher (47):
ABI2, ACBD3, ADAMTS8, AGPAT4, ALG12, ARHGAP28, ARID4B, ASAP3, ASPH, AURKA, B9D2, BATF, CA12, CACYBP, CAPN9, CBFA2T2, CDK16, CEBPD, CLCN7, CLPX, CRY2, DCAF6, DDX19A, DHRS3, DLGAP4,
DOCK2, DSG2, EHD1, FTSJ1, FXR1, GATA2, GHR, GPC1, IFT81, KLHL9, MSH6, MTERF3, MVB12B, NAXD, NOLC1, NOTCH1, NR2E1, NRP1, RETREG2, SLC27A3, SLC35A1, TMED10

Down-regulated or lower (18):
APBB2, ASMT, ATXN1, CD4, CD80, CDK17, CYP3A43, DTNA, EPS15, FMO2, INO80B, LSM14A, MBNL1, NPAS2, NQO2, PPP2R5A, SPATA6, WASHC3

Gene list: CPC007 A375 24H-BRD-K97274161-10.0
